# Hesperidin_A-427

Organism: Homo sapiens
Source: Harmonizome dataset Tahoe Therapeutics Tahoe 100M Perturbation Atlas
Set type: drug perturbation
Association: gene-drug perturbation associations by differential expression of gene following drug perturbation
Measurement: gene expression by RNA-seq

Hesperidin perturbation in A-427 cell line (Tahoe Therapeutics)

Increased expression (100):
- AREG (amphiregulin)
- SLC2A3 (solute carrier family 2 member 3)
- NPM1 (nucleophosmin 1)
- TXNRD1 (thioredoxin reductase 1)
- BIRC3 (baculoviral IAP repeat containing 3)
- HSP90AB1 (heat shock protein 90 alpha family class B member 1)
- ITGB1 (integrin subunit beta 1)
- XPO1 (exportin 1)
- EGLN1 (egl-9 family hypoxia inducible factor 1)
- MATR3 (matrin 3)
- PCBP2 (poly(rC) binding protein 2)
- TMEM41B (transmembrane protein 41B)
- ERRFI1 (ERBB receptor feedback inhibitor 1)
- PABPC1 (poly(A) binding protein cytoplasmic 1)
- NEK7 (NIMA related kinase 7)
- TOP2A (DNA topoisomerase II alpha)
- ECT2 (epithelial cell transforming 2)
- KIF5B (kinesin family member 5B)
- PPP2R2A (protein phosphatase 2 regulatory subunit Balpha)
- TNPO1 (transportin 1)
- CCNL1 (cyclin L1)
- HNRNPU (heterogeneous nuclear ribonucleoprotein U)
- KDM3A (lysine demethylase 3A)
- VMP1 (vacuole membrane protein 1)
- PUM2 (pumilio RNA binding family member 2)
- PHLDA1 (pleckstrin homology like domain family A member 1)
- CXADR (CXADR cell adhesion molecule)
- CALM2 (calmodulin 2)
- CHD1 (chromodomain helicase DNA binding protein 1)
- YBX1 (Y-box binding protein 1)
- HSP90B1 (heat shock protein 90 beta family member 1)
- KLHL24 (kelch like family member 24)
- ALDH1A1 (aldehyde dehydrogenase 1 family member A1)
- ZBTB20 (zinc finger and BTB domain containing 20)
- WDR43 (WD repeat domain 43)
- GAPDH (glyceraldehyde-3-phosphate dehydrogenase)
- CPOX (coproporphyrinogen oxidase)
- OXR1 (oxidation resistance 1)
- BIRC2 (baculoviral IAP repeat containing 2)
- ZNF292 (zinc finger protein 292)
- IPO7 (importin 7)
- MED13L (mediator complex subunit 13L)
- DCBLD2 (discoidin, CUB and LCCL domain containing 2)
- BIRC6 (baculoviral IAP repeat containing 6)
- ADAM17 (ADAM metallopeptidase domain 17)
- TFG (trafficking from ER to golgi regulator)
- ARHGAP12 (Rho GTPase activating protein 12)
- PDIA6 (protein disulfide isomerase family A member 6)
- TBK1 (TANK binding kinase 1)
- NCKAP1 (NCK associated protein 1)
- IL6ST (interleukin 6 cytokine family signal transducer)
- PNISR (PNN interacting serine and arginine rich protein)
- PDK4 (pyruvate dehydrogenase kinase 4)
- DKK1 (dickkopf Wnt signaling pathway inhibitor 1)
- THOC1 (THO complex subunit 1)
- FXR1 (FMR1 autosomal homolog 1)
- CKAP5 (cytoskeleton associated protein 5)
- UBA6 (ubiquitin like modifier activating enzyme 6)
- ARRDC3 (arrestin domain containing 3)
- RAD21 (RAD21 cohesin complex component)
- NDUFV2 (NADH:ubiquinone oxidoreductase core subunit V2)
- OGA (O-GlcNAcase)
- NUCKS1 (nuclear casein kinase and cyclin dependent kinase substrate 1)
- NUP58 (nucleoporin 58)
- ETNK1 (ethanolamine kinase 1)
- PJA2 (praja ring finger ubiquitin ligase 2)
- PPP4R1 (protein phosphatase 4 regulatory subunit 1)
- TMEM123 (transmembrane protein 123)
- RPLP0 (ribosomal protein lateral stalk subunit P0)
- THOC2 (THO complex subunit 2)
- CDK17 (cyclin dependent kinase 17)
- DHX15 (DEAH-box helicase 15)
- HLTF (helicase like transcription factor)
- ARL5B (ARF like GTPase 5B)
- BCAS3 (BCAS3 microtubule associated cell migration factor)
- ADAM9 (ADAM metallopeptidase domain 9)
- MGAT4C (MGAT4 family member C)
- CDK19 (cyclin dependent kinase 19)
- CRISPLD1 (cysteine rich secretory protein LCCL domain containing 1)
- PNN (pinin, desmosome associated protein)
- HSPD1 (heat shock protein family D (Hsp60) member 1)
- SET (SET nuclear proto-oncogene)
- HNRNPA1 (heterogeneous nuclear ribonucleoprotein A1)
- KPNB1 (karyopherin subunit beta 1)
- HIF1A (hypoxia inducible factor 1 subunit alpha)
- TPR (translocated promoter region, nuclear basket protein)
- KDM6A (lysine demethylase 6A)
- CENPF (centromere protein F)
- GASK1B (golgi associated kinase 1B)
- VAPA (VAMP associated protein A)
- EIF4A2 (eukaryotic translation initiation factor 4A2)
- PCM1 (pericentriolar material 1)
- PIK3CA (phosphatidylinositol-4,5-bisphosphate 3-kinase catalytic subunit alpha)
- MLLT10 (MLLT10 histone lysine methyltransferase DOT1L cofactor)
- U2SURP (U2 snRNP associated SURP domain containing)
- HNRNPA3 (heterogeneous nuclear ribonucleoprotein A3)
- SEC23A (SEC23 homolog A, COPII component)
- TNRC6A (trinucleotide repeat containing adaptor 6A)
- STARD4 (StAR related lipid transfer domain containing 4)
- MRPL3 (mitochondrial ribosomal protein L3)

Decreased expression (100):
NLGN1, SEMA3A, HMGA2, SCD, TMSB10, EHBP1, RAB7A, PCDH7, PDE4D, INTS6, ZNF804A, PITPNC1, ADIPOR2, EGR1, ACTG1, ERC1, RIMS2, CUX1, EIF4G3, TPI1, ROBO2, CMIP, LRRTM4, GNB1, ASPH,
AGAP1, ANKS1B, NHSL1, TAS2R14, SEMA3C, VTI1A, L3MBTL4, SLC7A11, LRRC23, MSRB3, IMMP2L, RASAL2, ZSWIM6, BABAM2, CSMD3, NEBL, DOCK1, ASXL2, SMURF2, NABP1, RPL35A, AHNAK, MACF1, DPYD, PCDH9,
MTAP, KCNQ5, LPP, PHACTR4, HDAC9, PRIM2, PPP6R3, DST, TPT1, DDIT3, LOC102724023, UBE2E2, MTHFD1L, JMJD1C, ETV6, DLC1, DTNA, ASXL1, CDH12, R3HDM2, COMMD10, MYPN, EXOC4, CEP112, NAV3,
TIMP2, DENND5A, PMEPA1, RAD51B, AHRR, TBCA, SIPA1L1, PRKCE, TFPI, GNAS, PRH1, PPP1R10, LARP4B, AEBP2, LRMDA, FGFR1, E2F3, RNF213, RPS3, CUBN, MAML3, RSU1, RERE, SRGAP1, ANKRD17
